Organism: Homo sapiens
Source: Enrichr library LINCS L1000 Chem Pert
Set type: genes differentially expressed after treatment with a drug or compound
Resource: https://clue.io/

Up-regulated or higher (58):
- ACTL7A (actin like 7A)
- ALDH6A1 (aldehyde dehydrogenase 6 family member A1)
- ALDOA (aldolase, fructose-bisphosphate A)
- ARHGEF3 (Rho guanine nucleotide exchange factor 3)
- ASMTL (acetylserotonin O-methyltransferase like)
- ATF5 (activating transcription factor 5)
- ATP5PF (ATP synthase peripheral stalk subunit F6)
- ATP6V1E1 (ATPase H+ transporting V1 subunit E1)
- C1orf21 (chromosome 1 open reading frame 21)
- CAP2 (cyclase associated actin cytoskeleton regulatory protein 2)
- CASKIN2 (CASK interacting protein 2)
- CCND2 (cyclin D2)
- CDHR1 (cadherin related family member 1)
- CETN3 (centrin 3)
- CLEC1B (C-type lectin domain family 1 member B)
- COG2 (component of oligomeric golgi complex 2)
- CTBP2 (C-terminal binding protein 2)
- CUL9 (cullin 9)
- CXXC1 (CXXC finger protein 1)
- DRAP1 (DR1 associated protein 1)
- DSP (desmoplakin)
- DTL (denticleless E3 ubiquitin protein ligase adapter)
- ELAVL1 (ELAV like RNA binding protein 1)
- ELK4 (ETS transcription factor ELK4)
- ERG (ETS transcription factor ERG)
- FAM30A (family with sequence similarity 30 member A)
- FGA (fibrinogen alpha chain)
- GRK6 (G protein-coupled receptor kinase 6)
- HHLA1 (HHLA1 neighbor of OC90)
- IGHA1 (immunoglobulin heavy constant alpha 1)
- INTS9 (integrator complex subunit 9)
- JAM2 (junctional adhesion molecule 2)
- JPT2 (Jupiter microtubule associated homolog 2)
- KAT8 (lysine acetyltransferase 8)
- KCNK5 (potassium two pore domain channel subfamily K member 5)
- LAMB4 (laminin subunit beta 4)
- LSM14A (LSM14A mRNA processing body assembly factor)
- MARS1 (methionyl-tRNA synthetase 1)
- MPC2 (mitochondrial pyruvate carrier 2)
- NPAS1 (neuronal PAS domain protein 1)
- NPRL3 (NPR3 like, GATOR1 complex subunit)
- OLFML2B (olfactomedin like 2B)
- PCLAF (PCNA clamp associated factor)
- PDE4DIP (phosphodiesterase 4D interacting protein)
- PLSCR2 (phospholipid scramblase 2)
- PLXDC1 (plexin domain containing 1)
- PRAF2 (PRA1 domain family member 2)
- PRDX3 (peroxiredoxin 3)
- PTPRC (protein tyrosine phosphatase receptor type C)
- RRP1B (ribosomal RNA processing 1B)
- SLC26A1 (solute carrier family 26 member 1)
- SLC29A1 (solute carrier family 29 member 1 (Augustine blood group))
- SMG7-AS1 (SMG7 antisense RNA 1)
- SOD2 (superoxide dismutase 2)
- SOS2 (SOS Ras/Rho guanine nucleotide exchange factor 2)
- SRC (SRC proto-oncogene, non-receptor tyrosine kinase)
- TMT1A (thiol methyltransferase 1A)
- XPNPEP1 (X-prolyl aminopeptidase 1)

Down-regulated or lower (84):
- ABI2 (abl interactor 2)
- ADCY7 (adenylate cyclase 7)
- ADRB2 (adrenoceptor beta 2)
- AGL (amylo-alpha-1,6-glucosidase and 4-alpha-glucanotransferase)
- ALDH18A1 (aldehyde dehydrogenase 18 family member A1)
- ALMS1 (ALMS1 centrosome and basal body associated protein)
- ANK2 (ankyrin 2)
- AP1S1 (adaptor related protein complex 1 subunit sigma 1)
- API5 (apoptosis inhibitor 5)
- AQP1 (aquaporin 1 (Colton blood group))
- ARFGEF1 (ARF guanine nucleotide exchange factor 1)
- ARFIP2 (ARF interacting protein 2)
- ATG12 (autophagy related 12)
- ATP2A3 (ATPase sarcoplasmic/endoplasmic reticulum Ca2+ transporting 3)
- ATP2B3 (ATPase plasma membrane Ca2+ transporting 3)
- ATP6V0C (ATPase H+ transporting V0 subunit c)
- BCL6 (BCL6 transcription repressor)
- BCLAF1 (BCL2 associated transcription factor 1)
- BICD2 (BICD cargo adaptor 2)
- BTBD3 (BTB domain containing 3)
- BTG2 (BTG anti-proliferation factor 2)
- CAD (carbamoyl-phosphate synthetase 2, aspartate transcarbamylase, and dihydroorotase)
- CCDC81 (coiled-coil domain containing 81)
- CCHCR1 (coiled-coil alpha-helical rod protein 1)
- CD207 (CD207 molecule)
- CD8B (CD8 subunit beta)
- CENPM (centromere protein M)
- CIRBP (cold inducible RNA binding protein)
- CLEC7A (C-type lectin domain containing 7A)
- CYB5B (cytochrome b5 type B)
- CYP2R1 (cytochrome P450 family 2 subfamily R member 1)
- DDR1 (discoidin domain receptor tyrosine kinase 1)
- DDX31 (DEAD-box helicase 31)
- DENND5B (DENN domain containing 5B)
- DLG1 (discs large MAGUK scaffold protein 1)
- DNMT1 (DNA methyltransferase 1)
- DNPH1 (2'-deoxynucleoside 5'-phosphate N-hydrolase 1)
- DNTTIP2 (deoxynucleotidyltransferase terminal interacting protein 2)
- DPY19L2P2 (DPY19L2 pseudogene 2)
- DR1 (down-regulator of transcription 1)
- DUSP4 (dual specificity phosphatase 4)
- EIF5A (eukaryotic translation initiation factor 5A)
- EPB41L1 (erythrocyte membrane protein band 4.1 like 1)
- ETS2 (ETS proto-oncogene 2, transcription factor)
- EXOC6B (exocyst complex component 6B)
- FAM149B1 (family with sequence similarity 149 member B1)
- FBXL15 (F-box and leucine rich repeat protein 15)
- FN1 (fibronectin 1)
- GAS8-AS1 (GAS8 antisense RNA 1)
- GATA4 (GATA binding protein 4)
- GBE1 (1,4-alpha-glucan branching enzyme 1)
- GPX1 (glutathione peroxidase 1)
- GRIN1 (glutamate ionotropic receptor NMDA type subunit 1)
- GRWD1 (glutamate rich WD repeat containing 1)
- GYG2 (glycogenin 2)
- H1-6 (H1.6 linker histone, cluster member)
- HEMK1 (HemK methyltransferase 1, mitochondrial release factors N(5)-glutamine)
- IL1R1 (interleukin 1 receptor type 1)
- ITGA10 (integrin subunit alpha 10)
- ITGA4 (integrin subunit alpha 4)
- ITGB6 (integrin subunit beta 6)
- KARS1 (lysyl-tRNA synthetase 1)
- KAZALD1 (Kazal type serine peptidase inhibitor domain 1)
- KLC2 (kinesin light chain 2)
- KLF9 (KLF transcription factor 9)
- KNOP1 (lysine rich nucleolar protein 1)
- LCN2 (lipocalin 2)
- LHCGR (luteinizing hormone/choriogonadotropin receptor)
- LOC100287387 (uncharacterized LOC100287387)
- MLEC (malectin)
- MRPS2 (mitochondrial ribosomal protein S2)
- NABP2 (nucleic acid binding protein 2)
- PIN1 (peptidylprolyl cis/trans isomerase, NIMA-interacting 1)
- PTMA (prothymosin alpha)
- RAI14 (retinoic acid induced 14)
- RGS10 (regulator of G protein signaling 10)
- RRN3 (RNA polymerase I transcription factor RRN3)
- SFRP1 (secreted frizzled related protein 1)
- TCF3 (transcription factor 3)
- TICAM1 (TIR domain containing adaptor molecule 1)
- TMCO1 (transmembrane and coiled-coil domains 1)
- TSEN2 (tRNA splicing endonuclease subunit 2)
- TSPAN6 (tetraspanin 6)
- ZNF862 (zinc finger protein 862)

Set: CPC009 MCF7 24H-citalopram hydrobromide-10.0
